UBB KO mouse GSE27568 sample 518
Mus musculus, Enrichr library Gene Perturbations from GEO

Study: GSE27568
Set type: genes differentially expressed after knockdown, knockout, mutation or overexpression of the named gene
Resource: http://www.ncbi.nlm.nih.gov/geo/

Up-regulated or higher (345):
Cd34 Cct2 Nrep Rps16-ps2 Snhg6 Man2a1 Mpc1 Kdelr1 S100a11 Fam236e Micos10 Dctn1 Snai2 Hspa5 Nptn Ier3ip1 Inha Pwwp3b Defb19 Ndufc1 Gm3150 Nfe2l2 Timm17a Jpt1 Smarca1
Cycs Rpl31 LOC100505088 Ppic Rbm39 Rpl37rt Tvp23b Amhr2 Cstdc1 Cwc15 Rps27rt S100a6 Glul Vdac2 Gpx1 Cyb5a Hspb1 Kxd1 Fgl2 Sem1 Chordc1 3930401B19Rik Sowahc Sec61g Rbis
Atp7a Nr4a1 Rpl22l1 Snhg8 Sdc4 Glb1l3 Slc25a5 Sh3bgrl Spcs1 Errfi1 Gsta2 Tmem184a Ddit4 Ptgr1 Rpl17-ps9 Impa1 Snx17 Ogn Tax1bp3 Rbmxl1 Inhbb Sparcl1 Psma2 Rpl10a Hmgn2-ps1
Cd200 Sin3b Serpina5 Sptssa BC094435 Lrrc58 Rtraf Cald1 Rpl6 Serinc1 Rgs2 Laptm4b Rps13 Gm3373 Hint1 Rps15a Snrpd2 Lamb1 Wdr6 Sel1l3 Atp1a1 Ndufb11 Tagln Hpcal1 Hsp90b1
Tmem230 Ccar1 A430108E01RIK Tgfbi Ndufb5 Gm2044 Sgk1 Itm2a Ptp4a2 Rap1b Npl Tpd52l1 Psmb4 Aldh6a1 Kpna2 Ldhb Vasn Atp5f1c Chchd10 Anxa1 Tmem165 Jtb Agpat4 Rbm3 Ldha
Srp54a Mff Mdh2 Rnf149 Rfwd3 Mettl9 Sparc Romo1 Gm6402 Nxf3 Gng10 LOC100505062 Pmpcb Immp1l Slc25a4 Akr1a1 Sec23ip Psmd12 Plagl1 Tpm4 Secisbp2l Ndufa12 Cav1 Akr1b8 Tomm20
Eif4g2 Ca3 Cyp17a1 Alas1 Igf1 Akr1b1 1200016E24RIK Tmsb4x Ndufa8 Fndc3b LOC100503721 Aldh1a1 Spp1 Ndufs5 Abracl Efhd1 Gsta4 Pgrmc1 Tcf21 Sumo1 Rps4x Pex2 Hadh Tmem86a Ddx3x
Septin7 Bpnt2 Bex2 AW549877 Lgals1 Atp6v1g1 Dctn6 Me1 Sult1a1 Cetn3 Vim Btg1 Cox5a Mob4 Btf3 Sulf2 Basp1 Txndc17 Mcrip2 Mdh1 Abhd3 Mat2a 1700023H06Rik H2ac23 Efemp1
Ctsh Itm2b E430024C06RIK Alad Myl9 Reep1 Sh3gl3 Rpl26 Smad4 Hnrnpa2b1 Gm6788 Cox6b1 Smpx Kdelr2 Eif3e Abca1 Ndufa13 Rpl13a Mgst1 Ammecr1l Col1a2 Adipoq Prss35 Atp5mc3 Pcolce
Chchd1 Rpl39-ps1 Zmat1 Sfr1 Pttg1ip Ankrd13a 1200015M12Rik Appl2 Gm10221 Prmt2 Ehmt1 Glo1 Grpel1 Mid1ip1 Dmrtc1a Ifitm2 Trappc2b Ddx3y Postn Grhpr Nae1 Gm8615 Scp2 Prdx6 Cpe
Capza1 Psma6 Ndufb4c Rnase4 Gamt Ssr3 Rarres1 Fstl1 Tceal9 Cnn2 Slc38a5 Rab11a Arl1 Lum Ndufb7 Col3a1 Pdgfra Mrpl39 Ccdc160 Ndufa1 Gstp1 C1qtnf3 Jagn1 Actg1 Dbi
Gm2897 Ythdc1 Ackr3 Tmem114 Med10 Rheb Selenop Xpnpep1 Adcy7 Dstn Cttn Ctnna1 Mdk Ctnnb1 2310050P20Rik Serping1 Ndfip1 Dynlt1a Nsfl1c Clk1 Fabp5 Fabp4 GM3601 Kif5b Ubc
Vps35 Itga6 Fam3c Gm10268 Rpl17-ps10 H3f3a Hsd3b1 Gm10269 Serpine2 Snrnp40 Atp5pd Mgp Rbm7 Txn1 Ccn2 H2az1 Pdcd4 Rpl38 Ccdc47 Ppib Saraf Rpl35 Tma7 Snrpf Tbca
6720475J19Rik Adh1 Pls3 Tnni3 Pcnp Gsta1 Ephx1 Star Wtap Fam168b Zfp777 Cst3 Hspa1b Col5a2 S100a10 Dcn Fdx1 Lamtor5 LOC100504949 Slirp

Down-regulated or lower (255):
2410006H16Rik Aamp Aard Acat3 Ajuba Akirin2 Alyref Alyref2 Anxa5 Apex1 Aprt Arf1 Arhgdia Arl2bp Arpc3 Atp5mk Atp6v0c AU015836 Bex4 Bud31 Bzw1 Cacybp Calr Cd99 Cdc34
Cdk2 Cenpv Cirbp Colgalt1 Cops6 Cox6a1 Crabp1 Csde1 Cse1l Cst12 Ctps1 Dazl Dcaf13 Ddb1 Ddost Ddx4 Dennd2b Dmrt1 Dync1li1 Eef1a1 Eef1g Efhd2 Eif3c Eif3d Eif3g
Eif4a1 Eif4a3 Eif5a Emg1 Eno1b Erdr1x Erg28 Erh Erp29 Exosc7 Exosc9 Fam98b Fau Fbl Fdps Fkbp6 Fth1 Ftl1 Ftl2-ps Fus Galk1 Gapdh Gatm Get3 Gm11847
Gm12481 Gm12508 GM19420 Gm2710 Gm2a Gm4076 Gm5805 Gm8225 Gmnn Gnb1 Gpi1 Gstm1 Gstm2 Gstm5 Gstm6 Gsr H19 H1f0 Haus4 Hba-a2 Hbb-b1 Hdac6 Hmga1b Hmgb1 Hmgb3
Hsd17b3 Hspe1 Josd1 Jpt2 Kars1 Klhl12 Laptm4a Lbr Lig1 Llgl1 Lrrc42 Lsm4 Mael Magea13 Maged1 Mapk3 Marcksl1 Mcm2 Mcm7 Mcrs1 Med4 Mlf2 Mrfap1 Mrpl4 Mrps16
Mt2 Mta2 Mtx1 Naa38 Ndufa11 Nme2 Nop10 Nop9 Npm1 Nrbp1 Nucleolin Nup93 Nutf2 Oaz1-ps P4hb Pafah1b3 Pbdc1 Pdap1 Pdcd5 Pdk3 Pebp1 Pfdn6 Pfn1 Phf13 Phf23
Phgdh Piwil2 Pkm Plekhj1 Pold2 Rpa2 Polr2b Ppia Ppp4c Pramel3d Prdx1 Prmt1 Prpf19 Cap1 Psenen Psmb2 Psmb5 Psmb7 Psmc5 Psmd2 Psme1 Psmg1 Psph Ptma Qrich1
Rab31 Rbbp4 Rbmy Rcc2 Rchy1 Rnaseh2a Rnd2 Rpl14-ps1 Rpl18a Rpl19 Rpl21 Rpl23 Rpl39l Rpl7a Rpl8 Rplp0 Rplp1 Rplp2 Rps10 Rps11 Rps14 Rps19 Rps2 Rps23 Rps3
Rps4l Rps5 Rps6-ps4 Sap18b Scml2 Sdhb Selenok Senp3 Serf2 Sinhcaf Snrpa Snrpb Acat2 Sohlh1 Srsf5 Srsf9 Ssna1 Ssrp1 Stmn1 Stra8 Sub1 Syce2 Sycp3 Taf7l Taldo1
Tbcb Tcfl5 Tcl1b3 Tcp1 Tex11 Tex15 Tex19.1 Tex30 Thumpd1 Tmbim6 Tmed9 Tmsb10 Trp53inp1 Tuba1a Tuba1b Tuba3a Txnip Uba1y Ubac1 Ubb-ps Uchl1 Uchl3 Uqcc2 Vamp3 Vcp
Vkorc1 Xlr3b Xlr4c Rad51 Ywhae
